Organism: Homo sapiens
Source: Enrichr library RummaGEO DrugPerturbations 2025
Set type: genes differentially expressed after treatment with a drug or compound
Resource: https://rummageo.com/

Up-regulated or higher (134):
AACS, ACAD11, ACO2, AFDN, AJUBA, ALDH1B1, ANKK1, AQP5, ARL8A, ARVCF, ATP9A, BBS2, BCAS4, BDKRB2, BEND7, BMP8B, BOK, CAPN13, CARMIL2, CFLAR, CIPC, CLDN1, CLSTN1, CRYZ, CTC1,
CTTN, DBNDD2, DCAF12, DNAAF9, DNAH5, DUOXA2, DUSP3, EFR3B, ENDOD1, ESR1, FAM110A, FAM174B, FAM219B, FBLIM1, FBXO10, FIG4, FMNL1, GAB2, GABRB3, GLOD4, GLUL, HAAO, HADHB, HOXA1, HOXB3,
HOXB7, HOXD4, HSPA12A, IGF2R, ILK, JUP, KIAA0930, KIF1C, KLF13, KRT81, LDAF1, LPCAT1, LPP, LY75-CD302, MAN2A2, MARK1, MAT1A, MCCC1, MERTK, MIPEP, MSL1, MTARC2, MTCL3, NCAPG, NEK11,
NF1, NPHP3, NUDT16, OGT, OVOL2, PARD3B, PCBD1, PDCD4, PDLIM1, PDLIM5, PIP4K2B, PLS3, PNPLA3, POF1B, PREPL, PREX1, PRMT8, PRXL2A, PSEN2, RAB11FIP1, RGS10, RILPL1, RPS4Y1, SDCBP, SEC14L5,
SEMA6C, SEPTIN5, SHANK2, SHROOM2, SLC20A2, SLC60A2, SNX24, SNX4, SNX9, SORBS3, SPAG7, STAT5B, STX7, TACC2, TAGLN, THOC5, TLCD5, TNFSF9, TOGARAM1, TOX4, TTC19, UBAP2, UNC45A, USP43, USP54,
USP9Y, UTY, VIPR2, VPS53, VPS8, VSTM1, WNT6, ZNF320, ZNF543

Down-regulated or lower (116):
THSD7B, MUTYH, DEFB103A, CNKSR2, SS18, SMCHD1, KCTD6, TRAM1L1, CAMK2N1, APLN, CCDC88A, SYN2, RNF180, RTL5, ANKRD12, SIRPA, GAS1, FGFR1, PTGR1, USP4, NDN, KBTBD8, FRYL, CTU2, TEX54,
UCN2, SYT9, DYNLRB2, ZFP91, SFMBT1, ZNF10, ABITRAM, MMP16, MMACHC, FLRT2, NAA35, ODF2, SLF1, CBR1, DNAJA4, ERG, NOG, LCORL, SFMBT2, ENTR1, ZNF443, CNTN3, PHLDA1, ZNF518B, SH3GL2,
DDX46, DSPP, ZNF451, DUSP4, BMP4, FMNL3, NECTIN1, AFG2A, MEIOB, KCTD8, HS3ST3A1, CDH4, MAGEH1, RSPO4, GSTM1, FBXL7, BOD1L1, SERPINB6, C8orf48, MBD1, SETBP1, SRGAP2B, ZNF433, ILDR2, TNPO3,
TRAPPC2, ZNF141, SF3A3, PLOD3, HAX1, OLIG1, BTBD6, THEM5, GABRQ, TBX3, GMNN, LRAT, CLOCK, MTA2, TDP1, TEX36, SLC2A4RG, TMEM47, EOMES, ARHGAP10, TRIM6-TRIM34, ARHGAP28, DDX11, FBXL13, WASF3,
XIRP2, PTPN2, P4HA1, NAP1L2, RAB36, ZNF197, PGP, SCN5A, CAVIN3, INTS6L, ELOVL4, ZNF823, DOK6, RIC8B, SYNGAP1, BRD1

Gene set: GSE239844 4 V 2 CRIZOTINIB HUMAN
Study: GSE239844
